Experiment: GLI1 SIRNA HCT116 HUMAN GSE56788 RNASEQ DOWN
Species: Homo sapiens
Database: ChEA3 benchmark signatures
Content: genes that go down after a single transcription factor is knocked out, knocked down or overexpressed (GEO study)

Genes (351):
ACIN1, ACLY, ACTB, ACTG1, ACTN1, ACTN4, AHCTF1, AHNAK, AKAP12, ALDH1A3, ALYREF, ANAPC1, ANKRD11, ANKRD40, ANP32A, AP3D1, ARHGDIA, ASAP1, ATAD2, ATF4, ATN1, ATP11A, ATP2A2, AURKA, AXL,
AZIN1, BAG6, BAZ1B, BCAP31, BCL2L1, BCL9L, BOP1, BRD2, BRI3BP, BUB3, BZW1, CACYBP, CALU, CAPN1, CAPN2, CBX1, CCAR2, CCDC124, CCND1, CCT3, CCT4, CCT5, CCT6A, CD44, CDC42BPB,
CDC42EP1, CENPF, CHD4, CLSTN1, CLTC, CLUH, CSNK1A1, CSNK2A2, CTBP2, CYP24A1, CYP51A1, DBN1, DDB1, DDI2, DDIT4, DDR1, DDX21, DDX24, DESI2, DHCR24, DHX9, DKK1, DNAJA3, DNMT1, DST,
DVL1, EEF1A2, EEF2, EIF3CL, EIF4B, EIF4G1, EIF4G2, EIF4H, EIF5, EIF5A, EIF5B, EIF6, ENO1, EPB41L2, ERH, EWSR1, EZR, FAM120A, FAM3C, FAM91A1, FAT1, FLNA, FLNC, FOXK2, FSCN1,
FUBP1, FUS, GAPDH, GCN1, GFPT1, GOT2, GPRC5A, GRSF1, GTF2I, GTF3C1, H3-3B, HCFC1, HDGF, HDLBP, HERC2, HIPK1, HMGA1, HMGB1, HMGB1P5, HNRNPA1, HNRNPA2B1, HNRNPA3, HNRNPC, HNRNPD, HNRNPK,
HNRNPL, HNRNPM, HNRNPU, HNRNPUL1, HSP90AA1, HSP90AB1, HSP90B1, HSPA4, HSPA5, HSPA8, HSPA9, HSPB1, HSPD1, HSPH1, HUWE1, HYOU1, IFITM3, ILF3, INTS1, IPO7, IPO9, ITGB4, ITPR3, ITPRID2, IVNS1ABP,
JAG2, KDM3B, KMT2A, KMT2D, KPNB1, KRT18, KRT19, KRT8, LASP1, LDLR, LMNA, LMNB2, LONP1, MACF1, MAD2L1, MALL, MALT1, MAP4, MAP4K4, MAPRE1, MCM3, MCM4, MCM5, MCM6, MCM7,
MDN1, MKI67, MLF2, MORF4L1, MORF4L2, MPRIP, MT-ATP6, MT-ND2, MTATP6P1, MTHFD1L, MYBBP1A, MYBL2, MYC, MYH9, NACC1, NCOR2, NFIC, NIBAN2, NOLC1, NOMO1, NOP56, NPM1, NSD1, NSD2, NTSR1,
NUCKS1, NUCLEOLIN, NUDC, NUMA1, NUP188, NUP210, NUP50, NUP62, PABPN1, PARP1, PCBP1, PCBP2, PDIA4, PDS5A, PEG10, PFN1, PGAM4, PGAM5, PHB2, PHLDA1, PHLDB2, PIEZO1, PKM, PLEC, PLPP6,
POLR2A, POLRMT, PPIB, PRKACB, PRKDC, PRMT1, PRMT5, PRPF8, PRRC2A, PRRC2B, PRRC2C, PSIP1, PSMD1, PSMD2, PSMD3, PTBP1, PTGES3, PTGFRN, PTMA, PTMAP5, PTMS, PTPRF, PUF60, RAB1A, RABL6,
RAD23A, RAD23B, RAVER1, RBMX, RBPJ, RCC1, RNPS1, RPL10A, RPL13A, RPL17, RPL18, RPL19, RPL7L1, RPL8, RPS15, RPS16, RPS19, RPS24, RPTOR, RRBP1, RRM2, RSL1D1, RUVBL2, SACK1H, SACS,
SAFB, SBF1, SCRIB, SEPTIN9, SERBP1, SET, SF3A1, SF3A2, SF3B2, SFXN1, SHC1, SLC16A3, SLC1A5, SLC20A1, SLC22A5, SLC25A39, SLC7A1, SLC7A5, SLF2, SMARCA4, SMC1A, SMC4, SMPD4, SNRNP200, SPEN,
SPTAN1, SPTBN1, SREBF2, SRPK1, SRRM2, SRRT, SRSF1, SRSF2, SSRP1, ST14, STIP1, SYNCRIP, TCEA1P2, TCF7L1, TCOF1, TFDP1, TGM2, THRAP3, TLE5, TLN1, TMED10, TNPO1, TPD52L2, TPR, TPX2,
TRIM28, TRMT112, TRRAP, TUBA1B, TUBA1C, TUBB2A, TYMS, U2AF2, UBAP2L, UBC, UBQLN1, UBR4, UBR5, UBTF, UHRF1, USP22, USP39, VARS1, VDAC1, WASF2, XPO6, XPOT, XRCC6, YME1L1, YWHAH,
YWHAZ
